# CPC004 VCAP 6H-rhamnetin-10.0

Organism: Homo sapiens
Source: Enrichr library LINCS L1000 Chem Pert
Set type: genes differentially expressed after treatment with a drug or compound
Resource: https://clue.io/

Up-regulated or higher (25):
- XBP1 (X-box binding protein 1)
- CDHR1 (cadherin related family member 1)
- PYY (peptide YY)
- ATXN10 (ataxin 10)
- CACNA1I (calcium voltage-gated channel subunit alpha1 I)
- CERS4 (ceramide synthase 4)
- ZXDB (zinc finger X-linked duplicated B)
- ANK1 (ankyrin 1)
- ELK4 (ETS transcription factor ELK4)
- BBS9 (Bardet-Biedl syndrome 9)
- B3GALT4 (beta-1,3-galactosyltransferase 4)
- APOE (apolipoprotein E)
- NR0B2 (nuclear receptor subfamily 0 group B member 2)
- AGO2 (argonaute RISC catalytic component 2)
- ZWINT (ZW10 interacting kinetochore protein)
- ART1 (ADP-ribosyltransferase 1)
- NR0B1 (nuclear receptor subfamily 0 group B member 1)
- ALDH6A1 (aldehyde dehydrogenase 6 family member A1)
- DPT (dermatopontin)
- ASAH1 (N-acylsphingosine amidohydrolase 1)
- AKT1 (AKT serine/threonine kinase 1)
- KCND3 (potassium voltage-gated channel subfamily D member 3)
- NEU2 (neuraminidase 2)
- HSPA13 (heat shock protein family A (Hsp70) member 13)
- ARIH1 (ariadne RBR E3 ubiquitin protein ligase 1)

Down-regulated or lower (22):
ADAP1, APLNR, ARHGAP28, CAPNS1, CEP135, CLN5, CRLF1, CROCCP3, EID1, FRZB, GFPT1, HNRNPH2, MPP3, NFIB, PRL, RASA1, TERF2IP, TM4SF1, ZNF839, ZPBP, ZSCAN12, ZYX
